# Darolutamide_HepG2/C3A

Organism: Homo sapiens
Source: Harmonizome dataset Tahoe Therapeutics Tahoe 100M Perturbation Atlas
Set type: drug perturbation
Association: gene-drug perturbation associations by differential expression of gene following drug perturbation
Measurement: gene expression by RNA-seq

Darolutamide perturbation in HepG2/C3A cell line (Tahoe Therapeutics)

Increased expression (100):
ERRFI1, SERPINE1, CPE, DSPP, IGF2, TF, ID2, ICAM1, AHSG, RPS6, PLIN2, HSP90AB1, RPLP0, KTN1, RPS12, AFDN, ATP1A4, INSIG2, HSPD1, A2M, PABPC1, FTH1, KIF5B, DDIT4, TRIM26,
CCL20, SERPINA1, RBM25, PEG3, RALGAPA2, ACSL4, PCBP2, ATP1B1, SRRM1, VPS54, CAMK2N1, VEGFA, P4HA1, APOA1, SORL1, MDM2, ADM, PRRC2C, VDAC1, TPT1, RPL11, CFB, LYZ, FHIP1A, UACA,
SPTBN1, AGXT, EIF3A, GDF15, KDM7A, SERINC3, TOP2A, MXI1, PHYHIPL, PLEKHA1, ARL6IP1, SELENOP, DNAJB1, ARID3A, NFKBIA, HNRNPA1, EEF1A1, ARHGAP9, KMT2C, HNRNPR, RDX, TOMM20, NFE2L1, SESTD1, RPS3,
EIF1, GRB2, PLOD2, WSB1, GPT2, PLA2G2A, EML4, SLC11A2, SFTPA2, GPAM, GDI2, RPL35A, PSME4, CTSB, BHLHE40, FBF1, RBPJ, SPOPL, RAB6A, DDOST, MCFD2, HSP90AA1, BTAF1, ABCA5, ATF4

Decreased expression (100):
FN1, GPC6, ITGA2, TIMP1, LRMDA, GAPDH, IGFBP1, ZBTB20, GMDS, RERE, SERPINA3, UBC, NKD1, PARD3, PLCB1, MAML2, SVIL, MT2A, SNTB1, AKAP12, RPS27A, TMSB10, DST, ASPH, NPAS2,
IGF1R, DCBLD2, EHBP1, KRT8, ZFAND3, SAMD4A, ROBO1, SOX5, MAGI2, FRMD5, DNAH17, EXT1, RUNX1, ANKRD1, AHNAK, LPP, ATXN1, NHSL1, JUN, HSPA5, CNKSR3, TNFSF14, HNRNPA2B1, CTNNA1, TM4SF1,
AGAP1, FARP1, EIF4G3, LRRTM4, APOB, ACTN1, UBASH3B, KRT18, TBC1D22A, SIPA1L1, PDLIM5, HDAC4, SCD, PSMD14, TAS2R14, FAM135A, RPL23, FUS, FAM107B, PTPRG, FOXP1, PITPNC1, PTCHD4, SMAD3, DOCK4,
ACTN4, RNF213, ITGAV, CDKAL1, RAB1A, TXNRD1, TRIO, BCL2L1, EEF2, GLG1, GCLC, AGO2, PLXDC2, GPC3, ITGB1, HIVEP2, H1-0, ITGA1, STAT1, PHLDA1, RRBP1, CEMIP2, CNOT1, MCL1, HSP90B1
